Brca1 Expressions Cervical Based GSE141558 1
Homo sapiens, Enrichr library RNAseq Automatic GEO Signatures Human

Study: GSE141558
Set type: genes differentially expressed between conditions of a GEO RNA-seq study

Up-regulated or higher (250):
S100A6, IP6K2, TPX2, TROAP, ATP5MC2, TAF15, WDR90, AKR1C1, SMAD6, PTMS, FBF1, SPPL2B, INPPL1, ID2, IDH1, ID3, KCNN4, MXD3, S100A13, BRD8, CDC25B, MVD, KYAT1, PINK1, FBLN1,
RBM5, OGT, NUSAP1, MYL6, H3-3A, KIF20A, FTH1, DDX39B, RECQL4, NAV2, BUB1B, RCCD1, CYP24A1, CDC42BPB, NUMA1, KRT17, IRF2BP2, GSE1, SREBF1, CCNL2, CIRBP, ZBED10P, NR4A1, ALDH3B1, RACGAP1,
ARL6IP5, KIFC2, PRC1, LMNA, AURKA, PROS1, C21orf58, C11orf86, EGR1, HP1BP3, ZFTRAF1, ARHGAP33, UBE2C, ATPSCKMT, DDB2, ILF3, DCAF8, HMG20B, CIC, HNRNPA1, WDR6, CENPT, CHD3, TPT1, ARL6IP1,
TAX1BP3, TLE3, KANK2, ANLN, DPP7, RP11-206L10.2, PABPN1, SLC25A1, CD46, NCOR2, GPC1, SPTAN1, SPATA20, CBX5, KIF23, WBP2, CNTROB, ACKR3, TEPSIN, CDK10, BASP1, PLK1, PTOV1, PIDD1, IMPA2,
COL5A1, BAG1, HDAC1, PHLDB1, HEG1, MC1R, TUBGCP6, ATP5IF1, LGALS3, SLC25A29, PC, COL6A1, CENPF, CMTM4, SNRNP70, PBXIP1, S100A10, CDK5RAP3, NSD2, FTL, NPC2, MAOB, DYNC2I2, TNFAIP2, PPL,
AHNAK2, AOX1, CCNG2, VAMP1, RSRP1, CDA, KDM1A, NECAB3, KCNK15, FOS, HNRNPUL2, CRIP2, LAMB2, ATP1B1, SPIRE2, CARHSP1, PNPLA6, PMEPA1, EEF1A2, RIMS4, WNT5A, TIMELESS, PCSK1N, LGALS1, CRTC3,
CH507-42P11.8, SALL4, UAP1L1, AKR1C3, GIGYF1, LRRC14, ATF3, CALCOCO1, PLEC, H2AZ2, CYBRD1, IQGAP3, KIF22, AHSA2P, CTSA, SYNE2, H2AJ, SCD, PCYOX1, ZSWIM8, SPC24, BIN1, NRBP2, HSF4, AFG3L1P,
ACAP3, PRPF31, AHNAK, AKR1B1, PKD1, EHD2, FAM168B, KLF4, AKR1C2, FASN, ACO1, ANXA4, ABCC3, ANXA8L1, CD59, PLXNB2, ASXL1, JUND, ACIN1, FOSB, ASS1, RHOD, TRIM29, COMMD4, TAF1C,
CHMP2A, MAPK8IP3, MEGF6, SPAG5, UBXN11, CIT, CSAD, ECH1, PILRB, HNRNPUL2-BSCL2, LAMA5, SLC35E2B, TOP2A, HTRA1, KIF1C, DMPK, SYT12, STMN1, ENOSF1, ATP2B4, NCAPD2, CDCA3, CCNB1, HR, PERP,
SPG7, EPHX1, KIFC1, INCENP, DUSP1, SAMD11, EPS8L2, IFT122, ALPP, HMGB2, CYTH2, BHLHE40, HSPA1A, CTB-50L17.10, GABARAP, RHOBTB3, BCAM, ID1, FBXO2, INSIG1, TECR, WHRN, LENG8, PSCA, GPX4

Down-regulated or lower (250):
LIF, H2BC8, LAP3, IFIT2, SLCO4A1, CD276, STAT2, TRIM5, ZFP90, TMEM171, NT5C3A, MASTL, LMAN1, CKAP4, XBP1, SLC39A8, LGALS9, RCN1, TXNIP, IFIH1, CXCL8, CPA4, PTGS2, PLAUR, SERPINE1,
SAV1, VEGFC, TRIM22, ADM, TRIM14, ISG20, TGM2, CORO1C, F3, OAS2, MRPS30, ZNFX1, WARS1, CASP1, IRF7, SECTM1, CXCL1, RGMA, ACSBG1, C1S, KLF6, GPRC5A, SERPINB9, PARP14, H2BC4,
LGALS3BP, HLA-C, RP1-34B20.21, HM13, BCL2L1, XAF1, CXCL2, ANGPTL4, TAP1, OAS1, TDRD7, RPN1, B2M, INHBA, MTHFD2, IGFBP6, CD55, BIRC3, GRAMD1B, IGSF8, TNFRSF21, HSPA5, AHR, TNFSF10, GADD45A,
MET, SSR1, IL6ST, HLA-B, CEMIP, MCFD2, H2AC19, IER3, TNIP1, NRG1, ADAMTS1, LAMP3, DNAJB9, PDIA3, ISG15, MLKL, IL15RA, IFIT1, PPIB, EIF2AK2, STC1, MX2, MYC, CSF1, SLC15A3,
IFI44L, RCAN1, STC2, OAF, IFIT3, PARP9, GBP1, H2BC21, IFITM1, APOL6, H4C8, HERC5, BIRC2, GLIPR1, CALR, MDK, TINAGL1, HLA-E, TNC, ITGA2, RP11-10O17.1, CANX, STMN3, RICTOR, TMED5,
OASL, SURF4, HYOU1, SEC61A1, H2AC6, IFITM3, PNPT1, ZC3HAV1, TRIM25, IL6, BST2, TPH2, IGFBP3, TRIM38, CCL5, FN1, SAMD9, PSMB9, ASAP1, LGMN, CLDN1, ERRFI1, ANXA3, C1R, FOSL1,
RSAD2, G0S2, IL7R, DDX21, SAMHD1, IFI44, IFI16, C6orf62, PARP12, DESI1, OGFOD1, OLR1, DNAJC1, SOWAHC, DUSP5, NFKB2, UBE2L6, CD44, RND3, LRP10, DDX60L, IFI6, HLA-F, EPHA2, ITM2B,
TNFAIP3, CD68, P4HB, HK2, PLSCR1, ACTG1, GMPR, SEC24D, RGS2, IFIT5, ITGA3, H4C14, CMPK2, LY6E, RASD1, CDCP1, H1-0, RSL1D1, NMI, SAMD9L, H2AC25, PRNP, PDIA6, QSOX1, BLZF1,
TRAM1, PHLDB2, PVR, SCARB2, TXNRD1, SSR3, STAT1, IFI35, DDX60, GBP3, RIGI, PHLDA1, PML, SHFL, SERPINE2, HLA-A, INA, NT5E, H2BC11, USP18, TM4SF1, ITPRIP, OAS3, MYD88, C19orf48P,
TRIM69, NAMPT, IFI27, DTX3L, COTL1, RTRAF, TAP2, HMGA1, HERC6, CNN3, ICAM1, SOD2, PALLD, TRIM21, CFB, MX1, DUSP4, HSP90B1, PDIA4, IL13RA2, DHRS2, IL11, P4HA1, HELZ2, KIAA1217
